NCOA6
Homo sapiens, CM4AI KOLF21J CRISPRi Gene Perturbation Atlas, Harmonizome

Up-regulated genes (217):
AAK1, ABCC12, ABI3BP, ADAD2, ADAM19, ADAM29, AGXT2, AJM1, AKR1D1, AKR7A3, AMHR2, ANKRD26, ANKRD33, AOC1, AP1S2, APOBEC1, ARL5C, ARMCX5, ARR3, ASPA, AVPR1A, AVPR1B, BCO1, BHLHA9, BSND,
C6orf15, CABP4, CABS1, CAPN6, CCDC117, CCDC127, CCDC181, CCDC60, CD5, CDCP2, CELF2, CEP57L1, CFHR4, CHRND, CIDEA, CIMAP1B, CIMIP2B, CLDN5, CLEC14A, CLEC20A, CLEC4M, CLNS1A, CMPK2, COL20A1, CPLX1,
CSF1R, CSNK2A3, CTSS, CYP26B1, DAPL1, DDC, ELP4, ENDOU, EOMES, ERICH3, ERVFRD-1, ERVV-1, ERVW-1, F11, FAM135B, FBXO28, FCRL3, FFAR4, FGF10, FGFBP1, FGFBP2, FOXI2, FOXP2, FPR3, GALNT7,
GHRH, GPR151, GPR61, GPR83, GRAP, GRAPL, GREM1, GRIN3B, GRM6, GUCY1A1, H1-8, H3C2, H4C1, HAND1, HK3, HOOK2, HPR, IGFL2, IL7R, IRX4, ISL1, ITGBL1, ITIH3, KCNJ15, KCNN4,
KIAA1755, KLK14, LCN1, LIMS4, LMNTD1, LMNTD2, LOC124906010, LST1, LY6H, LYSMD1, MAGEB1, MEF2A, MEOX1, MILR1, MT1A, MYMK, NBPF12, NFIL3, NIBAN3, NKG7, NOP56, NOTCH2NLR, NOX1, NPFF, NPHP1,
NPIPA8, NR1H4, NYX, OC90, OPN5, OR10A2, OR10C1, OR14J1, OR1B1, OR1G1, OR1L8, OR2T8, OR52A5, OR7D2, OR8J1, PATE1, PAX2, PCDH12, PCDHB11, PDE1B, PDE6A, PDYN, PDZD9, PGAP3, PHAF1,
PHF14, POLR3C, POU4F1, PRDM13, PRG4, PRH1, PRKAG3, PTGER1, RASAL3, RAX, RFPL3, RGS8, RNF13, ROPN1B, SERBP1, SERPINA11, SERPINB13, SH3RF1, SIGLEC15, SLC15A4, SLC17A6, SLC39A5, SLC6A13, SLC8A3, SLK,
SMCO1, SMIM41, SMIM45, SNAI2, SP5, SPAG6, SPATA25, SPDYC, STMND1, SUMO3, TBC1D13, TBX20, TBX3, TDO2, TDP2, TEP1, TFB1M, THBS4, THSD1, TMEM217, TNFSF13, TNS4, TP53AIP1, TPPP3, TPRG1,
TRPM8, TSHZ1, TTF2, TUBB1, TWIST1, TXNDC9, UNC93A, VPS9D1, WNT16, WNT2, WNT8B, YAP1, ZNF48, ZNF786, ZNF827, ZNF98, ZPLD1
